# interleukin-2_mouse_Cytotoxic T cell line_GDS3222_ligand:210

Organism: Mus musculus
Source: Enrichr library Ligand Perturbations from GEO
Set type: genes differentially expressed after treatment with a ligand
Resource: http://www.ncbi.nlm.nih.gov/geo/

Up-regulated or higher (400):
Wipf1, Id2, Rbis, Hsp90aa1, Sec23b, Mdfic, Prmt1, Gorasp2, Morf4l2, Gpbp1, Hnrnpa2b1, Fkbp1a, Gm2710, Esf1, Sec24d, Mrps17, Mybbp1a, Lta, Spp1, RAB1, Hsph1, Rpl21, GM20253, A130040M12Rik, Pecam1,
Ddx39a, Mavs, Eif3g, Chchd4, Rps24, Akr1c12, Nabp1, Ybx3, Hnrnpu, Tspan13, Fbxo28, Rpia, Fam20a, Erp29, Pdia3, Pno1, Sec16a, Dcaf13, Tsr1, Tent5a, Vti1b, Hspa5, Clnk, Hnrnpab, Larp1,
Pum3, Nckap1, Errfi1, Gm11847, Serp1, Cd48, Eif4e3, Fus, Larp4, 3930401B19Rik, Lrp12, Cct5, Sub1, Eif2b4, Kif5b, Usp39, Ldha, Prmt5, Gpd2, Ctu2, Glipr1, Psmd12, Utp4, Vps35, Ppp2ca,
Ran, Padi2, Rgs18, Lap3, Fasn, Atp5mc3, Tnfrsf13b, Asah1, Arpc3, Mycn, Il2ra, Ssrp1, Dock10, Csn3, Ampd2, Itk, Irf8, Eif2s2, Naa20, Psma7, Tmem248, Gtpbp4, Cct6a, Dynll1, Emilin2,
Ppm1g, Dennd3, Nfkb1, Cytip, Gm7334, Leprot, Tbc1d2b, Ywhah, Tmem119, Procr, Myo10, Dsc2, Nedd9, Fosl2, Trappc8, Tmem165, Psmd6, GM19558, Znrf2, Wdr1, Gm4076, Tnfrsf18, Degs1, Ppp1r3b, Cited2,
Fbxw11, Psma4, Cdk8, Cish, Nup160, Gnl3, Eif3j1, Nop56, Hsp90b1, Ptpre, Azin1, Chsy1, Gm6788, Tuba4a, H2bc13, Gcsh, Fli1, Eif4a1, Tmem176b, Eomes, Ifi35, Tmx1, Abhd17c, Rbpj, Metrnl,
Mdh1, 1200015M12Rik, Cmas, Dgkz, Pfkp, Rras2, Ube2v1, Nucleolin, Fen1, Cacybp, Uqcrh, Prl2c2, Itga6, Immp1l, Cma1, Dusp14, Timm17a, Rac1, Lasp1, Larp4b, Psma3, Serpina3g, Set, Prkcq, Hk2,
Timm23, Socs3, Odc1, Csn2, Il2rb, Lilrb4a, Osm, Sppl2a, Rbms1, Vim, Csn1s1, Fam98a, Ptpn1, Snrnp27, 2410004B18Rik, Arl1, Csde1, Rhoq, Adam19, Hbegf, Ppp1cc, Nfil3, Casp8, Manf, Fndc3a,
Ociad1, Hnrnpk, Manba, Aimp2, Ctsg, Tkt, Mgat2, Zfand6, Atp5f1c, Vbp1, Cyb5a, Qprt, Fbxl16, Prkar1a, Lamtor3, Ncoa3, Eif1a, Nts, Itgav, Wdr43, Cfap36, Npm1, Rab11a, Washc5, Atp6v1a,
Srp54a, Adnp, Bnip3, Zbtb32, Nip7, Caprin1, Atp6ap2, Ccz1, Anxa8, Zfp512, Ptger4, Mogs, Grpel1, Myl10, Ifi30, Ccnd2, Hipk3, Golga7, Pcna, Laptm4a, Gm10268, Romo1, Ftsj3, Tmed5, Ppp2r1a,
Havcr2, Rpl35, Pmaip1, Rheb, Baz1a, Ddx5, Dis3, 2700079J08Rik, Atp8b4, Crisp1, Ssb, Dnajb9, Ssr3, Naf1, Psmb7, Calm1, Naca, Utp3, Rars1, Wnk1, Ppp1cb, Med28, Egr1, Bcap29, Tomm20,
Gps1, Gm13363, Ash2l, Serinc1, Gvin1, Slc2a1, Znhit1, Abcb9, Rbbp7, Llph, Lgals3, Amfr, Brinp3, E430024C06RIK, Csgalnact1, Cd55, Furin, Polr2k, Cdk6, Bambi, Ndufa8, Atp11b, Bzw1, Syncrip, Plekhf1,
Dennd11, Ubl3, Socs2, Mxi1, Psmc2, Basp1, Tnfrsf11b, Cycs, Ddx3x, Elovl4, Nifk, Selenos, LOC100044627, Rasgrp1, Slc4a1ap, Sgk3, Ranbp1, Slc39a6, Cnbp, Mtap, Mrfap1, Xbp1, Ythdf2, Cndp2, Capn2,
G3bp2, Eif3e, Sar1b, Srp14, Myc, Gm8267, Atp5mf, GM19420, Lrrfip1, Cdk2ap1, H2bc4, Ptprg, Mob1a, Rbmxl1, Tra2b, Actr3b, Bms1, Tmed9, Cd69, Bhlhe40, Psmd14, Dhx15, Eif3a, Dynlrb1, Eef1e1,
Mmadhc, Capza1, Cst7, Uso1, Stt3b, Hopx, Pak1ip1, Cpeb4, Speer1h, Lcp1, Bud31, Tmed2, Cct2, Timm10, Cd200r4, AI790276, Cltc, Drc1, Cbfb, Adrm1, Rev3l, Mdh2, Eif4a2, Hspd1, Vps29,
Ltv1, Stk39, Ube2e1, Calm2, Tuba1a, Rsl1d1, Hspa8, Mat2a, Tmem230, Lrrc8c, Ndfip1, Gm3150, Atp2b1, Hsd17b12, Uqcrb, Dusp1, Mcf2l, Eif2s1, Zc3h15, Ier3, Syngr2, Ptpn9, Kcnmb2, Ostm1, Slc30a4

Down-regulated or lower (200):
Rpl15, Cuta, Rpl18a, Septin9, AW112010, Gzmb, Ppib, Hcst, Rpl10, Tmsb10, LOC665506, Lgals1, Prdx5, Akr1a1, Jdp2, Psenen, Hp1bp3, Coxfa4l3, Rps6ka1, Rps21, Selenow, Tmsb15a, Sh3bgrl3, Gm5805, Paip2,
Smarcd2, Rpl34, Ptprcap, Tecr, Gm8225, Gzmd, Shmt2, Thy1, H2-L, Rpl36, Rps25, Ctsw, Psmb9, Fth1, Rpl39, Rpl7, Reep5, Sod1, Gars1, Oaz1, Ero1a, Lag3, Tmsb4x, Myl6, Ifitm3,
Oaz1-ps, S100a6, Selenop, Rps23, Hmgn2-ps1, Ppp1ca, Sqstm1, Dap, Rps5, H4c3, Cd52, Ndufs2, Rps10, Slc16a6, Dennd4c, Mt2, Nucb1, Lax1, Rbl2, Ufc1, Rps6-ps4, Slc7a5, Eef1g, Rplp2, Vasp,
Rps16-ps2, Rps12, Mknk2, Cmtm7, Ctsd, Plcg2, Tmem50a, Rpsa, Rpl31-ps12, Arpc1b, Tbc1d10c, Coro1a, S100a10, Sytl2, Rps2, Ptma, Ptpn22, Eif5a, Rps29, Asns, Hmgb2, Snrpg, Rhox5, Rpl8, Pglyrp1,
Mrps16, Cox4i1, Fkbp8, Gsto1, H2ac23, Ly6e, Ifitm2, Cd3d, Serpine2, Rps15, Tomm6, Rabac1, Gpr160, Txnip, Gzmk, Rpl28, Glrx, Ypel3, Ube2c, Gzma, S1pr4, Rac2, Grn, Itm2b, Rps17,
Ncf4, Dbi, Ppp1r18, Gm5526, Dnajc15, Rpl36a, Macroh2a1, Rpl3, Ifitm1, Kars1, Ubald2, Pgls, Rpl31-ps17, Pfn1, Cyba, Nup210, Sec61g, Atp5pd, Cfl1, Rpl36al, Rpl38, LOC100048552, Cox6c, Supt4b, H2-Q7,
Epsti1, Krtcap2, Mcrip1, Trp53inp1, Gpx4, Gzme, LOC381765, Rilpl2, Gyg1, LOC100504949, Cdc42ep3, Traf3ip3, Abracl, Gstm1, Mt1, Fau, Txn1, Zfas1, Rpl37rt, Gzmf, Grk2, Rps28, Ndufa1, Nkg7, Actg1,
Sash3, H2-Q6, Ddost, Pld3, Gm6402, Haus8, Ppia, Rps3a1, Cks1b, Capns1, Saraf, LOC100503055, Uqcrc1, Plac8, Arhgdia, Ctla2b, Shisa5, Gm5643, Irf1, Ly6c1, 2410006H16Rik, Ly6a, Hmga1b, Fcer1g, Smap2

Study: GDS3222
